Organism: Homo sapiens
Source: Enrichr library LINCS L1000 CRISPR KO Consensus Sigs
Set type: genes differentially expressed after knockdown, knockout, mutation or overexpression of the named gene
Resource: https://maayanlab.cloud/sigcom-lincs/#/Download

Up-regulated or higher (245):
ABCC4, ABCE1, ABHD10, ACE2, ADIRF, AGPAT5, AHSP, AIMP1, AKR7A2, ALCAM, ALDH5A1, ALDH7A1, AMD1, ANGEL2, ANPEP, APMAP, APPL1, ARHGAP11A, ATF1, B4GAT1, BANK1, BCL11A, BMP2K, CAAP1, CBX5,
CCDC47, CCNA2, CCNB2, CCNF, CD1E, CD40, CDC25C, CDC42EP3, CDC7, CDH3, CDKN2C, CENPU, CERK, CETN2, CHI3L1, CHN1, CLC, CLGN, CLU, CPA3, CPB1, CPOX, CRIP2, CYP1B1, DBF4,
DCK, DCXR, DEK, DHFR, DLGAP5, DPYD, DTL, DUT, EFHC2, EFNB2, EIF1AY, EIF2AK1, EIF4E, ELOVL6, EMX2, EPHX2, ERCC6L, ERI2, ESR1, FABP6, FADS2, FAM3C, FANCI, FASN, FBXO11,
FBXO3, FBXO5, FCER1A, FEN1, FGFR2, FGFR3, FIS1, FOXM1, FXYD2, G3BP1, GAS1, GINS1, GINS2, GLOD4, HADH, HBB, HBD, HELLS, HGSNAT, HILPDA, HMGB1, HMGB2, HMGB3, HMGN4, HMGN5,
HNRNPA0, HOXC10, HOXC6, HPF1, IARS2, ID4, IDH2, IFT74, IGFBP2, IGFBP4, IMPA2, INSIG1, IRX5, ISCA1, ITGB3BP, JCHAIN, KAZN, KIF11, KIF15, KIF20A, LBR, LEPR, LMNB1, LTA4H, LYZ,
MAD2L1, MAT2B, MCM6, METRN, MGAT2, MINPP1, MNS1, MYBL1, NCAPD3, NDUFB6, NEIL3, NEK2, NEMP1, NES, NETO2, NMU, NPR3, NTS, NUCKS1, NUDT11, NUSAP1, OIP5, OLFM4, ORC1, PARPBP,
PBX1, PCCA, PDGFC, PDIA3, PID1, PLEKHF2, PLK4, POLE2, PPA2, PPP1R3C, PPP2R3C, PRC1, PRDX2, PRG2, PRIM1, PRKACB, PRKD3, PRUNE2, PSIP1, PSPH, RAB11A, RAB21, RACGAP1, RAD51AP1, RDH14,
REG3A, RFC3, RNASEH2B, RPA3, SAP30, SAXO6, SEC23A, SELENBP1, SELL, SERPINE2, SHCBP1, SHLD2, SKP2, SLC25A15, SLC27A5, SLC2A4RG, SLC37A4, SLC3A1, SLC6A8, SLCO1B3, SMAD1, SOCS5, SORD, SPC25, SRD5A1,
SRSF1, SSBP2, SSX2IP, SUV39H1, SYNE2, TAF15, TAF5, TEX30, THAP10, TIMELESS, TK1, TM9SF3, TMA16, TMEM106B, TMEM106C, TMEM123, TMEM158, TMEM38B, TMPO, TMSB15A, TMX1, TNFAIP8, TOP2A, TPSAB1, TPSB2,
TRMT5, TTC33, TXNIP, UBE2E1, UBE2N, UNG, USP1, USP7, VANGL1, VCAM1, WNT5A, WT1, XK, ZBED8, ZBTB18, ZCCHC10, ZDHHC6, ZFP36L1, ZNF274, ZNF329

Down-regulated or lower (243):
GPX2, FABP4, EMP1, NR4A1, TGFBR3, NDRG1, KLC1, MICAL1, GCNT3, CCNL1, PMAIP1, LAMB3, GADD45A, RBMS1, CEACAM1, POLD4, SAT1, ASPN, PABPC3, ISG15, HBEGF, CXCL8, TCIM, GNAS, CLEC2B,
SAMD9, SERPINB5, ALOX5AP, DDIT3, SERPINA3, EGR1, SIK1, AMIGO2, SLC20A1, FSTL3, CCN2, UQCRH, RBM34, MAFF, MTUS1, FGF1, ECM1, IL1RN, MX2, CST1, INHBA, BMP2, LIPG, DNAJC2, ELL2,
ADAM10, KRT17, ID3, DKK1, MT1X, EGR3, MAGEA6, TCN1, SERPINB2, OAS1, PRSS23, ABCC3, CX3CR1, GOLGB1, SYNGR3, CDKN1A, DKK3, CD55, TRIM29, AKR1B10, CADM1, TBC1D8, RBP4, AMDHD2, COL5A2,
SLCO2B1, APOLD1, RNF128, TNFSF13, TAGLN, DST, HSPA1A, PSCA, KIAA0040, THBS2, GAB2, WDR7, CXCL2, HSPA6, FHL2, MAST4, LRPAP1, PARP12, EDN1, MGLL, PIEZO2, BTG2, CFB, RGCC, PLXDC1,
SLC67A1, ENTPD3, IFI44L, PSMD9, NEDD9, PLLP, RNASET2, NAMPT, IFIT1, MYC, IFI6, LGALS3BP, EIF5, LPP, IKBKE, FOSB, KLF4, C3, THBS4, PPP1R15A, CD74, LYST, TM4SF1, ZNF91, PLOD3,
AKAP9, TRAK1, KRT14, RND3, SPATS2L, STAP2, LYN, FILIP1L, KYNU, FN1, ABHD4, TNNC1, DSP, FBLN1, MT1G, TNFSF10, ZNF586, SP110, PLAUR, TIPARP, EFNA1, KRT18, TNFAIP3, IFIT3, NEU1,
LGALS4, AKR1C2, SPRR3, ABCA8, IFI27, OPHN1, TRIP6, CRYAB, RASSF4, RNF167, HOMER1, TUBA4A, JMJD6, CFD, CRK, SP100, IER3, SPINK1, CXADR, PLEKHB1, SLPI, ADRB2, C1S, FCGBP, CLTB,
ADM, SEMA3B, PLK3, NRCAM, SERPINA1, ISG20, LAMA2, RGS16, ADAMTS5, ASPH, DNAJB2, AREG, DHRS2, FOSL2, ASAP1, DNAJB1, KRT23, APOD, ATF3, HMOX1, TFF1, MAGEA3, IL32, MXRA5, KRT7,
PLPP2, RELB, KLF6, GBP2, AGT, PLA2G2A, HSPB8, SERPINA5, KLF2, MUC5B, MX1, CCN1, OASL, MCL1, CLIC4, GPRC5A, CYB5R1, STX1A, ZC3H12A, TGFA, TBX3, HSPH1, GEM, ARAP2, SORBS1,
LIF, CAPN3, MVP, WIPI1, SPRR2B, IRF7, WSB1, NFKBIA, S100A2, HSPB1, ZFP36, SFRP4, XAF1, LAMC2, FNDC3B, TNIP1, TENT5A, FXYD3

Set: LAMTOR2
